Organism: Homo sapiens
Source: Harmonizome dataset CMAP Signatures of Differentially Expressed Genes for Small Molecules
Set type: small molecule perturbation
Association: gene-small molecule associations by differential expression of gene following small molecule perturbation
Measurement: gene expression by microarray

Increased expression (100):
- JMJD6 (jumonji domain containing 6, arginine demethylase and lysine hydroxylase)
- SPTBN1 (spectrin beta, non-erythrocytic 1)
- HOXC5 (homeobox C5)
- F11R (F11 receptor)
- SQSTM1 (sequestosome 1)
- MACO1 (macoilin 1)
- ODF2 (outer dense fiber of sperm tails 2)
- THOC5 (THO complex subunit 5)
- ZFP36 (ZFP36 zinc finger CCCH-type)
- GPX2 (glutathione peroxidase 2)
- ANGPTL4 (angiopoietin like 4)
- AKR1B10 (aldo-keto reductase family 1 member B10)
- AURKC (aurora kinase C)
- EVI5 (ecotropic viral integration site 5)
- DSC2 (desmocollin 2)
- MTRR (5-methyltetrahydrofolate-homocysteine methyltransferase reductase)
- CD79B (CD79b molecule)
- CDON (cell adhesion associated, oncogene regulated)
- AP3B1 (adaptor related protein complex 3 subunit beta 1)
- AKR1C2 (aldo-keto reductase family 1 member C2)
- C1QTNF1 (C1q and TNF related 1)
- STC2 (stanniocalcin 2)
- WSB1 (WD repeat and SOCS box containing 1)
- MYL4 (myosin light chain 4)
- STYK1 (STY kinase 1)
- KCNAB2 (potassium voltage-gated channel subfamily A regulatory beta subunit 2)
- GK3 (glycerol kinase 3)
- RUNX1 (RUNX family transcription factor 1)
- AKR1C3 (aldo-keto reductase family 1 member C3)
- PACS1 (phosphofurin acidic cluster sorting protein 1)
- MAPK8IP3 (mitogen-activated protein kinase 8 interacting protein 3)
- ADAMTS1 (ADAM metallopeptidase with thrombospondin type 1 motif 1)
- DDIT3 (DNA damage inducible transcript 3)
- UBE2D4 (ubiquitin conjugating enzyme E2 D4)
- TBXAS1 (thromboxane A synthase 1)
- TRIM16 (tripartite motif containing 16)
- QKI (QKI, KH domain containing RNA binding)
- SLC30A1 (solute carrier family 30 member 1)
- ERC1 (ELKS/RAB6-interacting/CAST family member 1)
- SLC35A2 (solute carrier family 35 member A2)
- MAX (MYC associated transcriptional regulator X)
- SLC7A11 (solute carrier family 7 member 11)
- FZR1 (fizzy and cell division cycle 20 related 1)
- IPPK (inositol-pentakisphosphate 2-kinase)
- PLIN2 (perilipin 2)
- BAHD1 (bromo adjacent homology domain containing 1)
- CNNM1 (cyclin and CBS domain divalent metal cation transport mediator 1)
- ARRB2 (arrestin beta 2)
- RAB4B (RAB4B, member RAS oncogene family)
- PIDD1 (p53-induced death domain protein 1)
- KDM7A (lysine demethylase 7A)
- GAREM1 (GRB2 associated regulator of MAPK1 subtype 1)
- RSL1D1 (ribosomal L1 domain containing 1)
- KCNJ12 (potassium inwardly rectifying channel subfamily J member 12)
- MCTP2 (multiple C2 and transmembrane domain containing 2)
- PDPN (podoplanin)
- SIPA1L3 (signal induced proliferation associated 1 like 3)
- ALDH3B1 (aldehyde dehydrogenase 3 family member B1)
- LPIN1 (lipin 1)
- ZNF614 (zinc finger protein 614)
- SORBS3 (sorbin and SH3 domain containing 3)
- ZBTB43 (zinc finger and BTB domain containing 43)
- TTC3 (tetratricopeptide repeat domain 3)
- PRELID3A (PRELI domain containing 3A)
- PTGES (prostaglandin E synthase)
- ABTB2 (ankyrin repeat and BTB domain containing 2)
- ENTPD1 (ectonucleoside triphosphate diphosphohydrolase 1)
- GABARAPL1 (GABA type A receptor associated protein like 1)
- ADGRL1 (adhesion G protein-coupled receptor L1)
- REPS1 (RALBP1 associated Eps domain containing 1)
- SORBS1 (sorbin and SH3 domain containing 1)
- STK11 (serine/threonine kinase 11)
- MXD4 (MAX dimerization protein 4)
- IKBKE (inhibitor of nuclear factor kappa B kinase subunit epsilon)
- LOC81691
- ASMTL (acetylserotonin O-methyltransferase like)
- DLK2 (delta like non-canonical Notch ligand 2)
- ITGA2 (integrin subunit alpha 2)
- OSGIN1 (oxidative stress induced growth inhibitor 1)
- IFT70A (intraflagellar transport 70A)
- TRAF3IP2 (TRAF3 interacting protein 2)
- CRYL1 (crystallin lambda 1)
- HMOX1 (heme oxygenase 1)
- HERPUD1 (homocysteine inducible ER protein with ubiquitin like domain 1)
- DAPP1 (dual adaptor of phosphotyrosine and 3-phosphoinositides 1)
- BLTP3B (bridge-like lipid transfer protein family member 3B)
- NXPE3 (neurexophilin and PC-esterase domain family member 3)
- ZNF292 (zinc finger protein 292)
- S100A3 (S100 calcium binding protein A3)
- GNL3L (G protein nucleolar 3 like)
- KLF3 (KLF transcription factor 3)
- KAZN (kazrin, periplakin interacting protein)
- ANXA10 (annexin A10)
- ELF4 (E74 like ETS transcription factor 4)
- AKR1C1 (aldo-keto reductase family 1 member C1)
- FABP4 (fatty acid binding protein 4)
- AMFR (autocrine motility factor receptor)
- TNK2 (tyrosine kinase non receptor 2)
- LAMA4 (laminin subunit alpha 4)
- CDH7 (cadherin 7)

Decreased expression (99):
ABCA7 ABI3BP AFAP1 ALKBH4 ARMCX4 BCL9 BEX1 BMP15 C1orf56 CAND2 CCDC9 CFAP69 CLEC16A CNTNAP1 COBL COL9A3 CORO7 CSGALNACT1 CTC1 DCLRE1A DDN DNM3 E2F8 EGF EIF5A2
FRS3 GABBR1 GDAP1 GMEB1 GNA14 GRPR GTF2A1 GUSBP3 H1-0 H3C8 HHAT HOXB9 IFIT1 IMPACT ITGB2 KCTD15 KIRREL1 KLK7 KPTN KRT4 LIPG LMNB1 LOC257152 LSM14B LYPD1
MAGEF1 ME3 MMP9 MN1 MNX1 MT1M MYF5 NAA80 NACA2 NME5 NT5C ONECUT2 OVGP1 P2RY6 P3H4 PALM PALMD PAQR6 PIGZ PLEKHA1 PLEKHB1 PPP4R3B PRDM1 PTGIR RAB3D
RUNDC3B SCN8A SLC25A21 SLC9A8 SPIDR SRD5A3 STAG3 STK16 TBKBP1 TCTN2 TESK2 TMC7 TRABD TSPAN1 USP5 VGF WNT10B ZFP30 ZNF219 ZNF230 ZNF253 ZNF254 ZNF350 ZNF747

Set: 5155877-6544
